Organism: Homo sapiens
Source: Harmonizome dataset Carcinogenome Chemical Perturbation Carcinogenicity Signatures
Set type: small molecule perturbation
Association: gene-small molecule perturbation associations by differential expression of gene following small molecule perturbation
Measurement: gene expression by L1000 assay

Increased expression (26):
WFS1 ADO DUSP11 PDLIM1 DHRS2 NRBF2 PDIA5 CASP10 AGR2 CCNF EFCC1 KLHDC8A E2F6 COMP PKIG DNAJC15 SLC29A3 DCHS2 FAM124B USP5 ADRB2 SOCS4 ZNF197 GLRA2 ZBED5
PIEZO1

Decreased expression (19):
BASP1, C2CD5, MAP4K4, PSMB8, PIK3C2B, GDF15, KRT14, NSDHL, CD81, MT1X, ALDH7A1, SUPV3L1, FAM50A, CANT1, PPIB, REEP5, ATP6AP1, HMG20B, IDH3G

Gene set: CRCGN016_MCF10A.WT.HP_24H:G22
2,6-dimethylaniline 98.21 um perturbation at 24 h in MCF10A.WT.HP (Carcinogenome)
